# GTF2IRD1

Organism: Homo sapiens
Source: CM4AI KOLF21J CRISPRi Gene Perturbation Atlas, Harmonizome

Up-regulated genes (262):
ACY3, ADAMTS9, ADD3, ADGRE3, ADGRG3, ADRB1, AIFM3, AJM1, ALOX15, ALOX5AP, AMFR, APOA5, APOB, APOBEC3H, ARGFX, ASB9, ATOH8, ATP2A3, BBS12, BCL2L1, BLNK, BRDT, BRWD1, BUB1B-PAK6, C16orf78,
C1QTNF9B, C20orf202, C20orf204, C2orf66, C5AR2, C7, CALR3, CAPS, CCL19, CCR6, CD6, CDK18, CFAP276, CFAP44, CFHR3, CFI, CHIC2, CHRFAM7A, CILP, CLCA1, CLEC4D, CLRN1, CMTM7, CNKSR3, CNTNAP4,
COMMD3, CPA1, CPA3, CPNE6, CRACDL, CRB1, CXCL14, CYP26B1, CYP26C1, CYP2C19, CYP3A4, DCAF4L1, DEFB1, DIRAS3, DIS3, DMBT1, DPP7, DPPA3, DPRX, EPCIP, EPO, EPX, ERCC8, ERICH6B, F2RL2,
FAM107A, FAM156B, FAM193A, FBXO32, FCHSD1, FGF13, FNDC8, FOLR1, FOXD2, FRMPD1, GALR2, GALR3, GDF10, GGTA1, GJB1, GJC2, GLI2, GNAL, GOLGA8N, GPALPP1, GPATCH2, GRAMD1B, GRXCR1, GSC, GSTT4,
H2AC6, H2BC11, H2BC7, HAMP, HDIP1, HEATR9, HIGD1C, HMGB4, HNF1B, HOGA1, HOMER2, HRG, HUS1B, ICAM5, IKZF3, IL10RA, IL17B, ILDR2, IQCJ, KATNB1, KCNA4, KCNE4, KIAA1549L, KICS2, KLF11,
KLHL30, KRT15, LBX2, LCP2, LGI2, LRRC43, LRRC55, LTB, LUC7L2, LY6G6F, LY6S, MAGED4, MAGIX, MAP4, MARCHF7, MAST4, MCHR2, MMP3, MMP7, MROH5, MYF5, MYOT, NEURL3, NGB, NHLRC1,
NIPAL4, NKIRAS1, NLRC3, NOX3, NPHS2, NPY2R, NRAP, NUTM2B, NYAP2, OIT3, OR13G1, OR2A12, OSR2, OTUD6A, P2RY2, PCDHA4, PCDHA6, PCDHB7, PCDHGB4, PCSK5, PDCD1LG2, PIK3C2G, PLA2G12B, PLA2G2C, PLA2G4E,
PLAAT5, PLEKHN1, PLXND1, PNMA6F, PPP2CB, PPP3R2, PRAM1, PRB4, PRKAG2, PRSS55, PTGFR, PTGIR, RAB9A, RABL3, RAPGEF2, RASA4, RASSF10, RD3, RGS21, RGS4, ROBO2, ROPN1B, SCN2B, SCNN1D, SEC24A,
SERINC4, SERPINA10, SERPINB3, SGCA, SLC13A2, SLC25A38, SLC28A2, SLC34A1, SLC35G1, SLC5A11, SLCO4A1, SMIM23, SMIM28, SPDYE6, SPINK4, SQOR, SRPK3, STAC2, SYNGR4, TACR2, TBC1D21, TBX15, TDO2, TDRD12, TECRL,
TEX10, TEX13C, TFF2, TGM4, THPO, TKTL1, TLDC2, TMPPE, TMPRSS13, TMPRSS3, TMPRSS6, TNFSF18, TPSD1, TRHR, TRIM15, TRIM29, TRIM44, TRPM5, TSPAN5, TTC34, TUBB8, UGT1A8, UMOD, UNC13B, UPK1B,
UXT, VGLL3, VPS9D1, WDFY1, WDR87, WFDC6, WNT3A, ZC3H11C, ZFYVE9, ZNF721, ZNF738, ZYG11A
